Perturbed factor: HDAC5 (DataSet_03_346)
Organism: Homo sapiens
Source: KnockTF
Method: differential expression after knockdown or knockout of a transcription factor or cofactor; direction is not given

Most changed genes, in the source's order (500):
CRP, PCK1, APOA2, INHBE, APOC2, FABP1, C8B, HSD17B2, C9, C8A, SLC17A2, GPAT3, DMBT1, EFNA1, AFM, IL26, CCDC102B, LRG1, C2CD4A, LGALS4, RBM34, SERPINA3, AZGP1, AFP, CLRN3,
SLC17A3, LEAP2, LRRC19, BBS5, SERPINA7, HP, PRSS3, FGA, LINC01554, FMO1, AGR2, ITIH2, HPX, ORM1, AKR1C4, KMO, ANO3, CYP8B1, ADRA2A, SLC23A1, TDO2, HPD, RBP4, HYAL1, SLC13A5,
SULT2A1, SERPINA6, DHRS2, TYRP1, SFRP2, RBP5, CFHR4, HMOX1, SERPIND1, APOC3, ACSM2B, APOA1, IFIT1, PON1, ENPP5, PRR18, BLNK, SLPI, SERPINB2, LGALS2, MSTN, SFN, TMEM163, C4BPB, CSTA,
KLB, MRPL18, FLRT1, SCUBE2, PPP1R1A, FGL1, REEP6, FGF13, KISS1R, TPK1, ASGR1, NAP1L3, SULT1E1, PCK2, IFI44L, S100P, ENPP4, CPN2, MAT1A, DEFB1, LOC100129917, PCDHB16, HNRNPUL1, SLC27A3, FUT1,
IL13RA2, HRG, G6PC1, H1-2, C1orf116, CYP2C9, CHST7, ACOX2, ACSM3, ADH1A, AHSG, FKBP11, CIDEB, NEMP2, PRUNE2, ACSBG1, CEBPA, UNC5CL, ANG, DTX4, FGG, SLC12A7, ELOVL7, DDIT3, GLI1,
ITIH3, APCS, SGK2, LGSN, AKR1B1, ALDH8A1, CD14, ISLR, APOLD1, HLF, TM4SF4, ABCB4, TMEM119, CABLES2, CYP2B6, PALM3, F13B, PGBD5, SLC10A1, APOH, MGAM, C6, NRTN, C21orf91, PDZK1,
ZFP2, NUPR1, GPR158, CCDC86, GDF15, EVI2B, APOC1, TM4SF20, TRIM55, SERPINA10, KHDC1, TMEM176A, SH2D2A, MYOZ2, SLC7A7, TCF19, NTS, LBP, XDH, ZNF540, PIPOX, OGN, PRG4, ANKRD46, ANXA9,
PLA2G1B, GDA, H2AC8, IL7R, APOM, LRRC69, F5, DIRAS3, CPN1, F2, SLC26A4, SERPINF2, HEG1, UBE2F, BCAR4, ZNF708, SLC6A12, ITIH1, GNAZ, NR0B2, RPS6KA1, CHCHD10, FDXACB1, TM4SF5, APOD,
SLC2A2, RBM4, ADAMTS18, PF4V1, LCN2, MYH15, F2R, PLK1, HAO2, SLC7A11, KCNK5, CRIP1, EPS8L3, C5, KCNS3, RELN, SLC47A1, PRSS2, FOXF2, FOLR1, MOCOS, SFTA1P, GLUD2, RGS10, CHAC1,
RAB37, C17orf100, PPBP, CCNA1, CHIC1, PCDHB7, KBTBD8, TRAM1L1, ALPK3, KNG1, NPW, CFI, RAD23B, PLAG1, A1CF, ATP6V0A4, PLEKHA6, C16orf54, AGXT, TDRKH, ESX1, FBXO16, CREB3L3, CXCL13, TMEM45B,
CAPSL, GNG11, NME5, ABCC6P1, HEY2, SLC27A2, CLDN7, CXCL16, SPINK1, TSKU, SERPINI1, DHODH, SLC25A21, YBX2, ABCC10, CFHR3, PRAP1, EVI2A, GAN, ALDH2, SLC7A5, GOLT1A, CYP4X1, HPN, CENPBD1P,
STEAP3, MDH1B, C2, GK5, H2BC5, PGC, CD274, TATDN3, TCF7L1, KLHL21, RCSD1, SULT1B1, TMEM217, NXPH4, IRAK1BP1, SLC16A14, SHE, FAM43B, PKN1, SVIP, ID2, DIO1, COLEC10, CDNF, APOA5,
LAMP3, H1-0, SLC43A3, PTPN20, TRIM71, MGLL, ACADL, RPRML, IL15RA, ATP8B4, FGB, PTPRZ1, UPB1, EFS, CILP, IRF8, CDC6, CCL26, GFPT2, HPR, HEY1, RCC1, MISO1, NOD2, NUDT5,
LDOC1, S100A2, C4BPA, TMEM176B, THSD7A, LGALS1, AEBP1, C19orf18, TEAD4, AKR1B10, RPS6KL1, TMEM100, NFE2L1, RAB33A, ZC3HAV1L, PCSK9, SLAMF8, TSPYL4, NHERF1, LMBR1L, AQP3, GJB1, AKR1C1, CHST6, PPL,
KCNJ6, ISL1, TMEM88, TJP3, HPGD, TBC1D7, KCNJ2, CA5A, AKAP19, TUBA4A, SLC10A3, KCND2, AAK1, OLR1, COL24A1, RSAD2, ALDH18A1, OLFML2A, CRIP3, THAP10, NAALADL2, MATCAP2, SNX16, BMP2K, DPYS,
EIF4EBP1, C11orf65, LRRC25, TMEM170B, HCK, PACC1, LRRC37BP1, ZNF675, DHRS9, ORC1, AMBP, IL6, NEIL3, HIPK3, CTSH, C1QL1, KLHDC9, PRSS35, ADAMTS15, NANOS1, NAP1L5, ACSM2A, CFAP418, MIR3916, IRF7,
ATP1B2, ADGRG7, LOC440173, IL24, SLC12A8, DERL3, ANKRD33B, CROT, CYP4F2, LONRF2, MAML2, LIPC, PLXNC1, HDAC5, ASGR2, FEN1, SHISA3, SLC2A3, PSAT1, ST3GAL5, RNASE4, HAS2, SH3GL2, LCA5L, SLC37A2,
PLEKHO2, PDE7B, KCTD16, SLAIN1, LOH12CR2, AHRR, NAP1L2, MST1, BOD1, IFNA21, TMEM60, SYBU, ANKS4B, ARHGAP17, SPINK2, ZNF738, ALDH1A3, SCEL, CLIP2, STOX1, FAM20A, RBM46, TMEM38A, TGFBR3, COX6A2,
SULT1C2, BLVRB, AKR1C3, SEMA4F, CDH17, NF1, PCTP, CLN5, SULT1A2, CYP3A4, RGS2, MACROD2, TRPA1, CCDC3, SLC39A4, ADAM23, SH3BGRL2, ILDR2, IL33, PLG, PHLDA1, GPX2, CYP3A43, HADH, ATOH7,
ZNF469, CSRP2, ICAM1, ARHGAP28, TRIM47, SENP8, PIK3AP1, CCL7, KRTCAP3, DCP2, GATA3, H2BC9, BRWD3, PTPRF, ADGRF5, UBL7, NECAP1, ANXA10, PPM1K, MAL2, AACS, PHGDH, DDX11L2, CLU, AIF1L
